Perturb_17188_OE_HER2_SRP166112
Homo sapiens, Harmonizome dataset PerturbAtlas Signatures of Differentially Expressed Genes for Gene Perturbations

OE perturbation targeting HER2 in T47D cell line (Study accession: SRP166112) (PerturbAtlas)

Set type: gene perturbation
Association: gene-gene perturbation associations by differential expression of gene A following perturbation of gene B
Measurement: gene expression by RNA-seq

Increased expression (100):
- EI24 (EI24 autophagy associated transmembrane protein)
- GBA1 (glucosylceramidase beta 1)
- SDCBP (syndecan binding protein)
- HEXB (hexosaminidase subunit beta)
- HSPH1 (heat shock protein family H (Hsp110) member 1)
- SFXN3 (sideroflexin 3)
- SNX8 (sorting nexin 8)
- NEU1 (neuraminidase 1)
- CLPTM1 (CLPTM1 regulator of GABA type A receptor forward trafficking)
- DDR2 (discoidin domain receptor tyrosine kinase 2)
- SQSTM1 (sequestosome 1)
- G6PD (glucose-6-phosphate dehydrogenase)
- SRP68 (signal recognition particle 68)
- DNAJB11 (DnaJ heat shock protein family (Hsp40) member B11)
- MAF1 (MAF1 negative regulator of RNA polymerase III)
- PFKFB2 (6-phosphofructo-2-kinase/fructose-2,6-biphosphatase 2)
- COTL1 (coactosin like F-actin binding protein 1)
- TRIB3 (tribbles pseudokinase 3)
- RAC1 (Rac family small GTPase 1)
- ZFAND5 (zinc finger AN1-type containing 5)
- CDK16 (cyclin dependent kinase 16)
- CDKN1A (cyclin dependent kinase inhibitor 1A)
- STX3 (syntaxin 3)
- INSIG1 (insulin induced gene 1)
- AZGP1 (alpha-2-glycoprotein 1, zinc-binding)
- SCARB2 (scavenger receptor class B member 2)
- CST3 (cystatin C)
- SLC61A1 (solute carrier family 61 member 1)
- LY6E (lymphocyte antigen 6 family member E)
- TMEM40 (transmembrane protein 40)
- SEPHS2 (selenophosphate synthetase 2)
- RPS2 (ribosomal protein S2)
- HS1BP3 (HCLS1 binding protein 3)
- AHNAK2 (AHNAK nucleoprotein 2)
- CAPN2 (calpain 2)
- GM2A (ganglioside GM2 activator)
- ST3GAL4 (ST3 beta-galactoside alpha-2,3-sialyltransferase 4)
- DHCR7 (7-dehydrocholesterol reductase)
- GNPDA1 (glucosamine-6-phosphate deaminase 1)
- VPS18 (VPS18 core subunit of CORVET and HOPS complexes)
- PKP3 (plakophilin 3)
- MTDH (metadherin)
- MVD (mevalonate diphosphate decarboxylase)
- RNF10 (ring finger protein 10)
- ERBB2 (erb-b2 receptor tyrosine kinase 2)
- TMEM97 (transmembrane protein 97)
- PPP4C (protein phosphatase 4 catalytic subunit)
- MSMO1 (methylsterol monooxygenase 1)
- TMEM38B (transmembrane protein 38B)
- HPS1 (HPS1 biogenesis of lysosomal organelles complex 3 subunit 1)
- IGF2R (insulin like growth factor 2 receptor)
- CTSA (cathepsin A)
- CTSF (cathepsin F)
- WBP2 (WW domain binding protein 2)
- FOXRED2 (FAD dependent oxidoreductase domain containing 2)
- ALDH3B2 (aldehyde dehydrogenase 3 family member B2)
- PFKP (phosphofructokinase, platelet)
- CREG1 (cellular repressor of E1A stimulated genes 1)
- SCD (stearoyl-CoA desaturase)
- CYP1A1 (cytochrome P450 family 1 subfamily A member 1)
- PRSS8 (serine protease 8)
- HSPD1 (heat shock protein family D (Hsp60) member 1)
- IDI1 (isopentenyl-diphosphate delta isomerase 1)
- ERO1A (endoplasmic reticulum oxidoreductase 1 alpha)
- SPG21 (SPG21 abhydrolase domain containing, maspardin)
- SLC18A1 (solute carrier family 18 member A1)
- MTCH1 (mitochondrial carrier 1)
- ACSS2 (acyl-CoA synthetase short chain family member 2)
- OPTN (optineurin)
- ZDHHC3 (zDHHC palmitoyltransferase 3)
- ACTN1 (actinin alpha 1)
- PHYH (phytanoyl-CoA 2-hydroxylase)
- EEIG1 (estrogen-induced osteoclastogenesis regulator 1)
- SLC38A7 (solute carrier family 38 member 7)
- FTH1 (ferritin heavy chain 1)
- PSMD3 (proteasome 26S subunit, non-ATPase 3)
- PRXL2A (peroxiredoxin like 2A)
- SQLE (squalene epoxidase)
- GPNMB (glycoprotein nmb)
- GUCD1 (guanylyl cyclase domain containing 1)
- GLMP (glycosylated lysosomal membrane protein)
- RALY (RALY heterogeneous nuclear ribonucleoprotein)
- SMIM29 (small integral membrane protein 29)
- AMDHD2 (amidohydrolase domain containing 2)
- GRSF1 (G-rich RNA sequence binding factor 1)
- UAP1L1 (UDP-N-acetylglucosamine pyrophosphorylase 1 like 1)
- PKM (pyruvate kinase M1/2)
- STARD10 (StAR related lipid transfer domain containing 10)
- SLC7A5 (solute carrier family 7 member 5)
- PSMD2 (proteasome 26S subunit ubiquitin receptor, non-ATPase 2)
- TSKU (tsukushi, small leucine rich proteoglycan)
- OGDH (oxoglutarate dehydrogenase)
- PEG10 (paternally expressed 10)
- POLDIP2 (DNA polymerase delta interacting protein 2)
- APOD (apolipoprotein D)
- SIGMAR1 (sigma receptor chaperone 1)
- RORC (RAR related orphan receptor C)
- HMOX1 (heme oxygenase 1)
- LSS (lanosterol synthase)
- RAB7A (RAB7A, member RAS oncogene family)

Decreased expression (100):
- ARL4D (ARF like GTPase 4D)
- PRLR (prolactin receptor)
- ZNF552 (zinc finger protein 552)
- MYORG (myogenesis regulating glycosidase)
- CRIM1 (cysteine rich transmembrane BMP regulator 1)
- H2BC8 (H2B clustered histone 8)
- TGFB3 (transforming growth factor beta 3)
- TOB1 (transducer of ERBB2, 1)
- ATP1B1 (ATPase Na+/K+ transporting subunit beta 1)
- DNALI1 (dynein axonemal light intermediate chain 1)
- TNS3 (tensin 3)
- STC2 (stanniocalcin 2)
- MAGED1 (MAGE family member D1)
- SELENBP1 (selenium binding protein 1)
- COPB2 (coat protein complex I subunit beta 2)
- GREB1 (growth regulating estrogen receptor binding 1)
- SPDEF (SAM pointed domain containing ETS transcription factor)
- NUMA1 (nuclear mitotic apparatus protein 1)
- CYBRD1 (cytochrome b reductase 1)
- TENM3 (teneurin transmembrane protein 3)
- TMC4 (transmembrane channel like 4)
- FN1 (fibronectin 1)
- GSTM2 (glutathione S-transferase mu 2)
- KRT23 (keratin 23)
- CPAMD8 (C3 and PZP like alpha-2-macroglobulin domain containing 8)
- PPM1K (protein phosphatase, Mg2+/Mn2+ dependent 1K)
- PALLD (palladin, cytoskeletal associated protein)
- SERPINA1 (serpin family A member 1)
- THBS1 (thrombospondin 1)
- ADD3 (adducin 3)
- SUOX (sulfite oxidase)
- SEMA4A (semaphorin 4A)
- CADM1 (cell adhesion molecule 1)
- ID1 (inhibitor of DNA binding 1)
- RPL17 (ribosomal protein L17)
- SMARCA1 (SNF2 related chromatin remodeling ATPase 1)
- GAA (alpha glucosidase)
- H2AC6 (H2A clustered histone 6)
- IDH2 (isocitrate dehydrogenase (NADP(+)) 2)
- BNIPL (BCL2 interacting protein like)
- PLEKHG4B (pleckstrin homology and RhoGEF domain containing G4B)
- ABCC5 (ATP binding cassette subfamily C member 5)
- SRSF6 (serine and arginine rich splicing factor 6)
- LIPC (lipase C, hepatic type)
- CLDN1 (claudin 1)
- SATB1 (SATB homeobox 1)
- EFEMP1 (EGF-like fibulin extracellular matrix protein 1)
- PHACTR1 (phosphatase and actin regulator 1)
- PIP (prolactin induced protein)
- IGSF3 (immunoglobulin superfamily member 3)
- SLC75A1 (solute carrier family 75 member 1)
- SLC22A23 (solute carrier family 22 member 23)
- SERPINA6 (serpin family A member 6)
- WDR6 (WD repeat domain 6)
- CDH10 (cadherin 10)
- CD55 (CD55 molecule (Cromer blood group))
- ELAPOR1 (endosome-lysosome associated apoptosis and autophagy regulator 1)
- PHGDH (phosphoglycerate dehydrogenase)
- PGR (progesterone receptor)
- CISH (cytokine inducible SH2 containing protein)
- PTPN14 (protein tyrosine phosphatase non-receptor type 14)
- CCDC170 (coiled-coil domain containing 170)
- CCNA2 (cyclin A2)
- LAMB2 (laminin subunit beta 2)
- BCL6 (BCL6 transcription repressor)
- LOC105375355
- STOM (stomatin)
- EEF1A1 (eukaryotic translation elongation factor 1 alpha 1)
- UPK2 (uroplakin 2)
- GNMT (glycine N-methyltransferase)
- TCTN1 (tectonic family member 1)
- EHF (ETS homologous factor)
- B4GALT1 (beta-1,4-galactosyltransferase 1)
- CSAD (cysteine sulfinic acid decarboxylase)
- ACTB (actin beta)
- PXK (PX domain containing serine/threonine kinase like)
- FGF12 (fibroblast growth factor 12)
- ALDH2 (aldehyde dehydrogenase 2 family member)
- BCAS1 (brain enriched myelin associated protein 1)
- CCNO (cyclin O)
- TMPRSS13 (transmembrane serine protease 13)
- COL12A1 (collagen type XII alpha 1 chain)
- SIAE (sialic acid acetylesterase)
- CLK3 (CDC like kinase 3)
- KRT19 (keratin 19)
- CERS2 (ceramide synthase 2)
- EDN1 (endothelin 1)
- PREX1 (phosphatidylinositol-3,4,5-trisphosphate dependent Rac exchange factor 1)
- IGFBP5 (insulin like growth factor binding protein 5)
- EFHC1 (EF-hand domain containing 1)
- KRT15 (keratin 15)
- SLC40A1 (solute carrier family 40 member 1)
- CAB39L (calcium binding protein 39 like)
- MAP1A (microtubule associated protein 1A)
- FSTL1 (follistatin like 1)
- IL1R1 (interleukin 1 receptor type 1)
- PLXNB1 (plexin B1)
- AOPEP (aminopeptidase O (putative))
- BTD (biotinidase)
- MBTPS1 (membrane bound transcription factor peptidase, site 1)
